# AB-43-XJ34_0.1uM

Organism: Homo sapiens
Source: Harmonizome dataset NIBR DRUG-seq U2OS MoA Box Gene Expression Profiles
Set type: drug perturbation
Association: gene-drug perturbation associations by differential expression of gene following drug perturbation
Measurement: gene expression by RNA-seq

Dose=0.1uM, (S)-3-(6,8-Dimethylimidazo[1,2-a]pyrazin-2-yl)-7-(3-methylpiperazin-1-yl)-2H-chromen-2-one, splicing modulator targeting RNU1-4, SNRPC, RNU1-3, RNU1-2, RNU1-1 (Novartis, 89655253)

Decreased expression (1):
- HOXA7 (homeobox A7)

Link: https://pubchem.ncbi.nlm.nih.gov/compound/89655253
